EZH2 SHRNA HUVEC HUMAN GSE71164 SHEARSTRESS RNASEQ
Homo sapiens, Enrichr library TF Perturbations Followed by Expression

Study: GSE71164
Set type: genes differentially expressed after knockdown, knockout, mutation or overexpression of the named gene
Resource: http://www.ncbi.nlm.nih.gov/geo/

Up-regulated or higher (352):
ABHD4, ABLIM1, ACLY, ACSL4, ACTG1, ACTN1, ACTR3, ACVRL1, ADAMTS1, ADAMTS18, AHNAK2, AKAP12, ALDH2, ALDOA, ANKRD1, ANO6, ANXA2, ANXA6, AP1B1, AP2M1, AP3D1, ASPH, ATL3, ATP13A3, ATP2A2,
ATP5F1B, ATP6AP1, ATP6V0A1, ATP6V0D1, ATP6V0E1, ATP6V1B2, ATP6V1E1, ATP6V1G1, ATP8B2, B4GALT5, BACE2, BCAT1, BGN, BLTP2, BRK1, BSG, CALCRL, CALM2, CALR, CALU, CANX, CAPN1, CAPNS1, CAPZA2, CCND1,
CCND3, CCPG1, CD151, CD44, CD63, CD81, CD9, CDC37, CDC42, CDC50A, CDK2AP1, CFL1, CHD3, CHD4, CHPF2, CKAP4, CLCN3, CLCN7, CLIC4, CLPTM1L, CLSTN1, CLU, CNBP, CNIH1, CORO1C,
CSRP1, CTSD, CTSL, CTSZ, CYB5R3, CYFIP1, DAB2, DDOST, DEGS1, DHCR24, DKK3, DNAJC10, DNAJC3, DNAJC5, DNASE1L1, DNPEP, DSTN, DUSP3, DUSP4, DYNC1H1, ECE1, EEF1A1, EEF2, EFEMP1, EHD2,
EIF3C, EIF4G1, EIF4G2, ELK3, EMCN, ENTPD1, EPAS1, ERO1A, ESM1, F2R, FADS2, FBLIM1, FBLN2, FHL2, FKBP10, FKBP1A, FLNC, FTH1, FTL, FURIN, G6PD, GALNT2, GALNT6, GANAB, GAPDH,
GBA1, GBE1, GCLM, GDI2, GLIPR1, GLMP, GNAS, GNB1, GNG12, GNPTAB, GRN, GUK1, HDLBP, HEG1, HEXB, HHIP, HMOX1, HNRNPC, HNRNPK, HOMER2, HPSE, HSD17B12, HSP90AB1, HSPA5, HSPA9,
HSPB1, HTRA1, IDS, IFI27, IGFBP4, IGFBP7, ITGA5, ITGB1, ITGB5, ITM2B, JAM3, KCNK3, KCTD12, KDELR2, KIAA0930, KPNA2, LAMP2, LAPTM4A, LAPTM5, LDHA, LDHB, LDLR, LIMK1, LIMS1, LMNA,
LPCAT1, LPXN, LRP10, LRRC59, LTBP2, LTBP3, M6PR, MAGED1, MALL, MAP1LC3B, MCAM, MET, METAP1, MGAT4B, MGLL, MICAL2, MMP1, MMP10, MMP14, MMP2, MMRN1, MRC2, MSMO1, MT-CO1, MT-ND1,
MT-ND2, MTCH1, MTPN, MTUS1, MVP, MYL9, MYO1D, MYO5A, NAGA, NAPSA, NBL1, NCKAP1, NCS1, NEU1, NID2, NOMO2, NONO, NOTCH2, NPC1, NPC2, NQO1, OAF, OAZ1, OSGIN1, OSTC,
OSTM1, P4HB, PDIA3, PDIA4, PECAM1, PEPD, PERP, PFKP, PGD, PICALM, PKIA, PKM, PLAT, PLAUR, PLBD2, PLEKHB2, PLEKHM1, PLOD1, PLOD3, PLPP3, POLR2E, POLR2L, PPIB, PPT1, PRCP,
PRDX1, PROCR, PRSS3, PRXL2A, PTGES3, PTGR1, PTGS1, PTGS2, PTMS, PTTG1IP, PYGB, QPCT, RAB10, RAB11FIP5, RAB1B, RAB7A, RAC2, RALGAPA2, RDX, RIPOR1, RNF213, RPL18, RPLP0, RPN1, RPS6KA3,
SCARA3, SCARB2, SCN1B, SDCBP, SEL1L3, SELENON, SELENOT, SEMA3F, SERF2, SETD7, SGCB, SH3PXD2B, SHISA5, SIRPA, SLC17A5, SLC20A2, SLC22A5, SLC29A1, SLC3A2, SLC6A6, SLC71A2, SLC7A1, SLC7A11, SNTB2, SOAT1,
SPHK1, SPOCK1, SREBF2, SRGN, SRP14, SRXN1, STX12, STXBP5, SURF4, SYNE1, SYNPO, SYT11, TAGLN2, TALDO1, TBC1D2, TFPI, TGM2, TIMP2, TM4SF1, TMBIM1, TMBIM6, TMED2, TMED9, TMSB4X, TNS1,
TOX4, TP53INP2, TPI1, TPM4, TRAM1, TRAM2, TSPAN14, TSPAN3, TXN, TXNDC5, TXNRD1, UBA52, UBB, UBC, UCHL1, VCAN, VCP, VPS41, WBP2, WDR26, WLS, XRCC5, YWHAE, YWHAG, YWHAH,
ZMAT3, ZNF521

Down-regulated or lower (248):
MT-ND6 ADAM15 FZD4 COL5A2 ROBO4 RAB3B MTRNR2L12 ICAM1 UTRN RPS24 MYO10 SERPINE1 PHLDB1 OPTN SH3PXD2A CCN2 TIE1 TSC22D1 AXL PLAU CXCL1 LAMB3 RPL27A HLA-B LGALS1
FSCN1 MAP4 FLT1 ITGAV ENG MACF1 ITGB3 ADGRG1 PPFIBP1 MT-CO3 SMTN TNFSF4 HYAL2 SH3GL1 ADAM9 ITPRID2 ITGA3 PALM2AKAP2 GNAI2 DCBLD1 VIM CEMIP2 COL4A2 CHD2 PLXNB2
CRIP2 PLCG1 ADGRL4 TFPI2 FBN1 POU2F2 YBX3 RPS25 SPTBN5 IGFBP5 RPS3A ACTB KHNYN MTRNR2L8 STAB1 IL33R PDLIM7 KLC1 COL5A1 NID1 PPP1R15A EGFL7 S100A10 MICALL1 MCFD2
IL32 ITGB4 FMNL3 GNS BCL6B MT-ATP8 PGF KDR EMP1 CEP170 RAI14 STC1 ADAMTS9 CDH5 H3-3B ARAP3 ANPEP MT-ATP6 MAPK6 SPOCD1 BZW1 DST TNFRSF21 CDC42BPB MT-CYB
EIF4A2 RECK CSF2RB SBNO2 GNG11 CAPN2 TM4SF18 TPT1 PLXNA3 SCUBE1 PCSK5 LAMB1 HSPG2 CARD8 FN1 LTBP1 USP53 MT-ND4 MT-CO2 PHLDA1 ANTXR2 LAMC1 VWF STAT3 SELENOW
SMG5 JUN EEF1G SH3GLB1 MARCKS EIF5 SULF2 ARHGAP29 CD59 SYNJ2 MAGED2 SERPINH1 UBN1 MCL1 SPARC TACC1 IVNS1ABP ADGRF5 FLNA TGOLN2 FLNB RPS27A TNFSF15 PLEC FLII
CD93 PDE2A RPS18 LENG8 TNFRSF10D S100A6 COL4A1 IGF2R AGO2 TEK WDFY1 ABLIM3 RPS3 ACP5 LUZP1 APLP2 RPL15 CCN1 DCHS1 JAG1 ADAMTS7 THBD RPL3 PLA2G4C CFLAR
ACADVL ITGB1P1 PLEKHG5 DOCK6 EHD1 CSDE1 ABI3BP PTPRE SVIL ARPC2 ACIN1 TGFBR2 VEPH1 RPL36 THBS1 UBR4 ADCY4 TPD52L2 TNFRSF25 ESAM RCN1 HDAC7 RPL6 NOL4L RPS6
APLN RPS19 PRRC2B SHANK3 TNFRSF10B IGF2 POLR1G PTX3 MT-ND5 RPL4 RANGAP1 KTN1 PRRC2C ARHGAP31 PXDN ANKHD1 ANXA5 EPHA4 SGK1 COL27A1 TUBA1A NCOR2 CHST2 APP HLA-C
COL18A1 FSTL1 CDH13 ARHGEF12 CORO7 STK40 ADAMTS4 MT2A TPM1 SMURF2 DDX17 HSP90AA1 KANK2 ZKSCAN1 LAMA5 AHNAK DDX5 COL13A1 ETS1 B2M RGS5 ITPR3 MTRNR2L1
